GABRB3
Homo sapiens, CM4AI KOLF21J CRISPRi Gene Perturbation Atlas, Harmonizome

Up-regulated genes (192):
ACKR3, ADGRA1, ADGRF5, AHSP, ALDH3B1, ALPK2, AMBN, ANGPTL5, ANKK1, ANTXR1, ANXA1, ANXA2R, APOL6, AQP7, ARHGAP40, ARL14EPL, ARR3, ATOH7, ATP6V0B, BFSP2, BHLHA9, BRDT, BSX, C11orf91, C14orf180,
C1orf162, C3orf80, CACNA1S, CASP4, CASP5, CATSPERZ, CCDC166, CCL5, CCR4, CCR6, CD40LG, CDC16, CEACAM16, CLEC4D, CLMP, CLNK, CMTM5, CNTF, CRX, CSF2RA, CTSF, CYP21A2, CYP26B1, DAW1, DDX19B,
DDX54, DKK1, DUOX2, DYNLRB2, EDN1, EHF, EPHA5, EPHB3, EPPIN, FBXO39, FFAR4, FGF17, FUT5, FUT6, GDA, GDF9, GEM, GH2, GOLGA6B, GOLGA7B, GPBAR1, GPR21, GPR33, GPR50, GPR6,
GRIFIN, GSTT4, H2BC3, HBM, HGD, HHEX, HHLA2, HKDC1, HTR1B, IFIT1B, IL6, ITIH6, JAK3, KCNJ5, KHDC1L, KIF19, KLK6, KLLN, KRTAP5-7, LBX2, LDHC, LOC124901449, LOC124906892, LVRN, LYAR,
MC5R, MCHR2, MEIKIN, MLANA, MOSMO, MSANTD1, MSTO1, MUC13, MYL1, NDP, NOBOX, NOTCH2NLA, NPIPB8, NPTX1, NUDCD1, OCM, OPN4, OPTC, OR1B1, OR52D1, OR52N1, P2RY13, P2RY2, PAX3, PAX8,
PCDHGB2, PDC, PEF1, PGC, PI16, PID1, PLIN5, POLR3B, PPP1R14D, PRICKLE4, PRR15, PRSS38, PRTN3, PTH1R, PTPRQ, PXMP4, RAB7B, RANBP3L, RGPD1, ROPN1L, RSPH10B, SCG2, SERPINE1, SERTM2, SEZ6L2,
SGSM1, SH2D6, SLC1A7, SLC25A21, SLC27A1, SLC6A2, SLC6A20, SLN, SMIM31, SMIM5, SNTN, SPATA22, SPDYE8, SPINT3, SRARP, SRPX, ST8SIA3, STARD6, STMND1, STX7, SUPT20HL1, TAF10, TAS2R60, TBATA, TBC1D3L,
TBX3, TERB1, TEX48, TLR1, TLR7, TMEM139, TTL, ULK2, UPK3BL2, UTS2, VCX, WFDC11, WNK4, WNT8B, XCL1, ZNF503, ZPLD1
